Set: RAPGEF2
Organism: Homo sapiens
Source: Harmonizome dataset CM4AI KOLF21J CRISPRi Gene Perturbation Atlas
Set type: gene perturbation
Association: gene-gene perturbation associations by differential expression of gene A following perturbation of gene B
Measurement: gene expression by RNA-seq
Rap guanine nucleotide exchange factor (GEF) 2. Members of the RAS (see HRAS; MIM 190020) subfamily of GTPases function in signal transduction as GTP/GDP-regulated switches that cycle between inactive GDP- and active GTP-bound states. Guanine nucleotide exchange factors (GEFs), such as RAPGEF2, serve as RAS activators by promoting acquisition of GTP to maintain the active GTP-bound state and are the key link between cell surface receptors and RAS activation (Rebhun et al., 2000 [PubMed 10934204]).[supplied by OMIM, Mar 2008] (NCBI Entrez Gene Database, 9693)

Increased expression (255):
ABCA13, SPAG4, ZNF70, C2CD4C, SATL1, SLC2A2, SNCA, PSMA8, CARD14, RUMY3, HTR1E, PERM1, FBXO4, ENTPD3, ASIC4, SAMD14, SOST, ALK, LAMB4, HRH4, CPZ, BOLL, GIP, SMCO2, CMKLR1,
GUCY1B1, HHEX, NDST4, AKAP3, ERN2, LIPN, PDE6C, NCF2, TSG101, OR1A1, MYT1, PCDHB4, TNNI2, SLC6A3, ADRB2, OSGIN1, MANSC4, NRAP, HCST, FAM221B, BSX, GUCY2F, PTGER3, GLRA3, OR52B6,
F2, SOWAHB, SHE, PGBD5, ALPK2, ACCS, MYCT1, DUSP10, PSMC6, AIFM3, KCNJ5, PAX3, ABCF2, C6orf58, XCL1, LBP, DIRAS3, C19orf67, MYO1A, STRIT1, VSIR, CES4A, ALX3, PNLIPRP1, SIM1,
KRT86, TAF9B, ACSL5, SAG, BDKRB1, DOK2, TENT5C, GASK1B, WASL-DT, TNS1-AS1, C1orf232, CIMIP3, AFG2A, SMIM45, H3-7, SMIM31, CLEC20A, ARMH2, SPATA46, EPCIP, FAM228A, PRDM6, MEOX2, MEOX1, SP140,
FCGR2A, CLDN9, WNT16, CCDC13, PCDHB12, KLHL31, SCRG1, RLBP1, TMEM236, MSX1, POU2F3, FAM107A, DUSP18, GDF7, ARMC12, CNTFR, C1QL3, PDE1B, AWAT1, SIM2, CYP3A4, SOX21, PTGDR, TMEM132E, MRLN,
TTLL10, DNAH10, CDC20B, LYG1, TBC1D10C, CTBP1, CDH10, CD248, TMEM132D, CCDC152, RPA4, TMIGD3, OR13A1, PRSS51, CELA2B, ANKRD62, ZNF470, ZNF471, KRT15, DCAF12L2, DUSP26, MAB21L3, IRGM, CAGE1, RBBP8NL,
ERVV-2, BHMT, AOC2, GBX1, SMPD3, SMPD1, BTG4, GOLGA8M, OR52N2, PLAC1, TPTE2, B4GALNT1, RSPH10B, DRD3, PCDHGA7, HCLS1, TEKT5, DHH, P2RX2, P2RX1, ARL13A, ZC3H12D, SEZ6L, FAM81B, CD8A,
PANO1, CCDC74A, CLCF1, LAMP3, LAMP5, CLCA1, SLC10A5, LRRC31, RGPD5, ABRA, ASCL3, TMEM88, SHBG, PADI4, GREM1, FRMPD2, TMEM184A, PRDM1, VTCN1, USP17L2, MAS1, TPRX1, GRP, ZNF534, NUTM2D,
NMUR1, RNF222, ANKRD33, CERCAM, LRRFIP1, ECEL1, DDIT3, ACTR2, MOCOS, MRPL11, ADNP2, BACH1, MTPAP, ZFAND5, TMEM255A, TEDC1, GMIP, TCEAL3, PSMA6, IL13RA1, PACS2, BNIP3, SLC4A11, CYC1, AKTIP,
KDELR1, MRPS5, ZNF789, COXFA4, DDX24, GTF3C3, CCDC136, PARD6A, RASGRF1, DND1, PPWD1, KCNB2, TIMM23B, TRAPPC5, IMPDH1, NCAM1, TSR2, HGSNAT, MBD2, DARS2, NSUN2, LCOR, GADD45G, POPDC1, RNF34,
ZNF280B, PDCL3, MT1F, COQ4, XBP1

Decreased expression (117):
ZNF527 P2RX5 ARHGEF37 CD37 TMEM130 ADAMTS6 SETD7 PMP22 ZBBX EFEMP2 MEIOB POU5F2 PTPN1 WBP2NL DLG2 ADGRF3 IL23A FGF9 PDE6B TNNI1 RUNDC3A VSTM2L SHC2 GABRA1 CROT
CA4 C9orf153 PARP12 SLC26A3 BIK ZNF804B SOWAHD CDK20 PJVK GLRB PHETA2 LOC124904542 SLC47A1 EPHA5 ZNF658 ADGRL2 GRK7 ZNF71 FDXACB1 PCSK5 ABI3 MYO3B SSC5D TTLL12 CFAP91
DBP ATP13A3 VMA22 EMSY PTPRT SOX3 TTN LAMC1 RAPGEF2 RASGEF1B MINDY3 WHR1 KAT2B CEMIP RPGRIP1 AGBL2 SPATS2L GATC HSPA13 H3C8 MEI4 RFX3 FBXO22 ZBED8 CDX4
OLFM3 FZR1 GRID2 GANC DACH1 APP SUPT3H MAFK SARDH DTD2 PHOSPHO2-KLHL23 PTGES3 UBE4A A1BG DRC2 AK7 GGA2 FAM53A FAM13B EPHA8 GCNA SLC45A1 SUCLG2 ZDHHC11 UXS1
CCDC144A PGP STIM2 PIK3CB RILPL1 BTAF1 PI4KA PHGDH AEBP2 SEC13 NT5C3B MTM1 PRIM1 SLC39A7 GFRA1 DIS3L RPP40
